Doxorubicin-3 mg/kg in Saline-Rat-Liver-0.25d
Rattus norvegicus, Enrichr library DrugMatrix

Set type: genes differentially expressed in rat or human cells and tissues after a compound
Resource: https://ntp.niehs.nih.gov/drugmatrix/

Up-regulated or higher (302):
A2m, Aadac, Aadat, Abhd2, Acat1, Acp2, Acsl3, Acsl4, Acss2, Adamts1, Adh1c, Adtrp, Afg3l2, Auh, Ahcy, Ak4, Akap4, Akr1c14, Akr1d1, Akr7a3, Alb, Aldh3a2, Aldh6a1, Amfr, Ang,
Ankrd13c, Aox1, Apcs, Apoa1, Apoa5, Arl2bp, Arl8b, As3mt, Asgr1, Atp5f1a, Atp5f1c, Atp5mc3, Atp6ap2, Atp6v0b, Avpr1a, Bpnt1, Bri3, C1qbp, C1s, C2, C3, C4bpb, Ca3, Cand1, Cbs,
Ccdc47, Ccl6, Ccz1, Cd14, Cdc50a, Cdo1, Chchd3, Chdh, Chmp5, Chpt1, Cisd1, Clk4, Clu, Cnn3, Commd8, Cops9, Cox18, Cp, Cpb2, Cpn1, Cpt1a, Cr1l, Ctsf, Cxcl1, Cyp1a2,
Cyp51, Cyp7a1, Dalrd3, Dcxr, Ddc, Depp1, Dgat2, Dio1, Dstn, Dus1l, Dync1li2, Ebp, Echdc2, Egln1, Ei24, Eif3h, Eif5, Emc10, Emc3, Enc1, Enpp3, Esd, Etfb, F10, Fabp1,
Fabp7, Fads1, Fbxo9, Fbxw5, Fetub, Fmo5, Fth1, Furin, G6pc1, Gabarap, Gbe1, Gc, Glul, Glyatl2, Gne, Gsta3, Gusb, Hadh, Havcr1, Hmgcr, Hmgn1, Hnrnpk, Hp, Hrg, Hsbp1,
HSD3B, Hspa5, Icam1, Idi1, Immt, Ip6k1, Irak1, Itih4, Itpa, Ivns1abp, Kdelr2, Klf9, Lamtor2, Lgals8, Lhpp, Lipc, LOC685548, Lrpap1, Lyve1, Mfsd2a, Mgmt, Mgst1, Mrfap1, Mrps7, Msmo1,
Mtarc1, Mtss1, Myadm, Myd88, Ndufa3, Ndufa5, Ndufb11, Ndufb5, Ndufb7, Ndufs2, Ndufv2, Nfib, Nme2, Nomo1, Npc2, Nr0b2, Nrbp2, Nsdhl, Nudt4, Os9, Osbpl9, Pabir1, Pacc1, Pah, Park7,
Pcbp1, Pccb, Pck1, Pemt, Pex13, Pgcka1, Pigr, Pitpnb, Plau, Plbd1, Plpp5, Pmpca, Pon1, Pon2, Popdc2, Ppp1r3c, Ppp2cb, Prelid1, Prodh2, Puf60, Pxmp2, Pyroxd2, Rab5if, Rab6a, Rack1,
Rbbp7, Rbis, Rbm39, Rbm8a, Reln, Retreg1, Rfk, RGD1561181, RGD1565157, Rnase4, Rnf10, Rnf128, Rnf130, Rnls, Rpl10, Rpl18, Rpl23, Rpl32, Rpl39, Rps11, Rps19, Rps20, Rps8, Rpsa, Rrbp1,
Sc5d, Scp2, Sdcbp, Sdf4, Sec11c, Secisbp2l, Selenof, Selenoh, Selenop, Selenow, Sephs2, Serpina10, Serpina11, Serpina3c, Serpind1, Slc10a1, Slc2a9, Slc38a3, Slc40a1, Slco2b1, Smim14, Snw1, Snx3, Sod1, Son,
Sorbs1, Sparc, Spcs3, Spp2, Srd5a1, Ssr2, Ssx2ip, Stard10, Stat3, Sts, Stt3b, Sult1a1, Sult2a1, Sypl1, Tcp1, Tgoln2, Tm4sf4, Tm9sf2, Tmed7, Tmed9, Tmem150a, Tmem183a, Tprg1l, Tram1, Trappc13,
Tsen34, Tsku, Tubb4b, Txn1, Ube2f, Ubl3, Ugdh, Ugp2, UGT1A6, Upb1, Uqcrc2, Uqcrh, Urah, Use1, Vdac2, Vdac3, Vegfa, Vmp1, Vtn, Wbp1l, Wsb2, Xylb, Yars1, Ywhah, Zc3h15-ps3,
Zfand6, Zfp354a

Down-regulated or lower (298):
Abat, Abcc2, Abcc6, Abhd14b, Acaa1b, Acaa2, Acadm, Acads, Acly, Acox2, Acsl1, Adi1, Adipor2, Adora3, Adra2b, Ak3, Akr1a1, Alad, Amacr, Anapc11, Anp32a, Apoa2, Apoc1, Apoe, Araf,
Arf5, Arl1, Aspg, Atp5f1d, Atp5mc1, Atp5mc2, Atp5pb, Atp5po, Azgp1, Baat, Babam2, Banf1, Bckdhb, Bkgd, Bola1, Bsg, C18h18orf32, C1qa, C4bpa, C5l1, Ca5a, Calm2, Canx, Cbr4, Ccs,
Cd302, Cd63, Cd74, Cdc42, Cdh17, Cela1, Ces1c, Ciao2a, Cib2, Cideb, Cisd3, Cldn3, Clec4f, Clp1, Cmbl, Cmc1, Comt, Copb2, Cox14, Cox5a, Cox7a2l, Cox7b, Creg1, Crem, Crym,
Csad, Csrp1, Cth, Ctsc, Ctss, Cyb5a, Cycs, Cyp2a2, Cyp2c11, Cyp2c22, Cyp2e1, Cyp3a18, Cyp3a23-3a1, Cyp4f6, Dhrs1, Dmac1, Dmgdh, Dnajc3, Dnase1l3, Uox, Dpyd, Echs1, Eci3, Eef1b2, Eef2,
Egfr, Eif2s1, Eif4a1, Enpp2, Ephx1, Erlin1, Erp29, Ethe1, Fah, Fahd2a, Farsb, Fasn, Fbp1, Fcna, Fgb, Fh, Fmo1, Ftcd, G0s2, Gamt, Gckr, Gda, Gjb1, Gldc, Glod5,
Gls2, Gnmt, Gnpnat1, Grpel1, Gsta2, Gstm1, Gstt3, Haao, Hacl1, Hal, Hao2, Hikeshi, Hmga2, Hoga1, Hpn, Hprt1, Hsd17b10, Hsd17b2, Hsd17b6, Hsd3b7, Hspa8, Hspe1, Iah1, Ibsp, Id3,
Igfbp3, Inhbe, Inmt, Insig2, Isca2, Isoc2b, Kcna2, Khk, Pnp, Klkb1, Kynu, Lamtor1, Lcat, Ldha, Ldhal1, Lias, Lman1, LOC100125365, LOC120101643, Lsr, Map2k5, Masp2, Mat1a, Mbl1, Mcee,
Mgat1, Mgat4b, Mif, Mpst, Mrpl14, Mrpl15, Mrpl16, Mrpl17, Mrpl28, Mrpl9, Mrps16, Mrps23, Mrps5, Msrb1, Mtarc2, Mtch2, Ncl-ps1, Ndufb8, Ndufs7, Nedd8, Nfe2l2, Nipsnap1, Nit2, Nlgn2, Npm1,
Nptxr, Nrep, Nubp1, Nudt16l1, Orm1, Osgin1, Oxa1l, Pdia3, Pdia4, Pdk1, Pecr, Pfdn1, Pfdn5, Pgrmc1, Pklr, Plg, Plpp3, Plrg1, Ppa1, Prdx1, Prdx2, Prdx4, Proc, Prph, Psma1,
Psma4, Psma5, Psma6, Psmb3, Psmb7, Psme1, Ptgr1, Rab11a, Rarres2, Rbp1, Retsat, Rpl10a, Rpl12, Rpl6, Rps10, Rps15, Rps17, Rraga, RT1-Da, Samm50, Sccpdh, Sdf2l1, Sdhb, Sds, Sec22b,
Selenbp1, Serp1, Serpina3m, Sert1, Sft2d1, Shmt2, Sigmar1, Slc22a18, Slc22a7, Slc25a20, Slc25a3, Slc25a30, Slc27a2, Slc2a2, Slc66a2, Slc7a9, Slpi, Smad5, Stac3, Stat2, SULT1C1, Sult1e1, Tacr1, Tbca, Timm13,
Tmbim6, Tmem126a, Tmem14c, Tmem223, Tmem256, Tmem50a, Tmt1a, Trappc6a, Trir, Tst, Ttc1, Tuba1b, Ube2b, Ubl4a, Ugt2b15, Uqcc2, Uso1, Uxt, Vps29, Vrk3, Wbp2, Yrdc, Zfp36l1
